Organism: Homo sapiens
Source: Harmonizome dataset Tahoe Therapeutics Tahoe 100M Perturbation Atlas
Set type: drug perturbation
Association: gene-drug perturbation associations by differential expression of gene following drug perturbation
Measurement: gene expression by RNA-seq

Increased expression (100):
- PDE4D (phosphodiesterase 4D)
- MT2A (metallothionein 2A)
- MCL1 (MCL1 apoptosis regulator, BCL2 family member)
- CES1 (carboxylesterase 1)
- GCLC (glutamate-cysteine ligase catalytic subunit)
- LAMA4 (laminin subunit alpha 4)
- CAV1 (caveolin 1)
- FTH1 (ferritin heavy chain 1)
- DSPP (dentin sialophosphoprotein)
- HSP90B1 (heat shock protein 90 beta family member 1)
- ERRFI1 (ERBB receptor feedback inhibitor 1)
- RNF149 (ring finger protein 149)
- FAM13A (family with sequence similarity 13 member A)
- MAP4K4 (mitogen-activated protein kinase kinase kinase kinase 4)
- NAMPT (nicotinamide phosphoribosyltransferase)
- ATP1A4 (ATPase Na+/K+ transporting subunit alpha 4)
- ENO1 (enolase 1)
- HYOU1 (hypoxia up-regulated 1)
- LANCL2 (LanC like glutathione S-transferase 2)
- RNF145 (ring finger protein 145)
- FRY (FRY microtubule binding protein)
- TES (testin LIM domain protein)
- MACF1 (microtubule actin crosslinking factor 1)
- POTEF (POTE ankyrin domain family member F)
- GRAMD1B (GRAM domain containing 1B)
- MKI67 (marker of proliferation Ki-67)
- PCBP2 (poly(rC) binding protein 2)
- SIPA1L1 (signal induced proliferation associated 1 like 1)
- PTPN12 (protein tyrosine phosphatase non-receptor type 12)
- ATP11A (ATPase phospholipid transporting 11A)
- CYP24A1 (cytochrome P450 family 24 subfamily A member 1)
- LDHA (lactate dehydrogenase A)
- DOCK5 (dedicator of cytokinesis 5)
- DYNC1H1 (dynein cytoplasmic 1 heavy chain 1)
- MAP2K1 (mitogen-activated protein kinase kinase 1)
- TANC2 (tetratricopeptide repeat, ankyrin repeat and coiled-coil containing 2)
- DNAJC3 (DnaJ heat shock protein family (Hsp40) member C3)
- UBE2D3 (ubiquitin conjugating enzyme E2 D3)
- MYH9 (myosin heavy chain 9)
- AHNAK (AHNAK nucleoprotein)
- TPM3 (tropomyosin 3)
- EPAS1 (endothelial PAS domain protein 1)
- AKAP12 (A-kinase anchoring protein 12)
- ITGB1 (integrin subunit beta 1)
- SQOR (sulfide quinone oxidoreductase)
- MAML3 (mastermind like transcriptional coactivator 3)
- YAP1 (Yes1 associated transcriptional regulator)
- HECTD1 (HECT domain E3 ubiquitin protein ligase 1)
- SLTM (SAFB like transcription modulator)
- B3GNT5 (UDP-GlcNAc:betaGal beta-1,3-N-acetylglucosaminyltransferase 5)
- ESYT2 (extended synaptotagmin 2)
- PYGL (glycogen phosphorylase L)
- DYNC2I1 (dynein 2 intermediate chain 1)
- DNER (delta/notch like EGF repeat containing)
- SPTBN1 (spectrin beta, non-erythrocytic 1)
- SRRM2 (serine/arginine repetitive matrix 2)
- LGR4 (leucine rich repeat containing G protein-coupled receptor 4)
- LPCAT2 (lysophosphatidylcholine acyltransferase 2)
- EIF4B (eukaryotic translation initiation factor 4B)
- RPL3 (ribosomal protein L3)
- ANXA5 (annexin A5)
- AKAP13 (A-kinase anchoring protein 13)
- PLEC (plectin)
- S100P (S100 calcium binding protein P)
- PDIA6 (protein disulfide isomerase family A member 6)
- SFPQ (splicing factor proline and glutamine rich)
- EIF4G2 (eukaryotic translation initiation factor 4 gamma 2)
- ARHGAP32 (Rho GTPase activating protein 32)
- RUNX1 (RUNX family transcription factor 1)
- APLP2 (amyloid beta precursor like protein 2)
- WDR26 (WD repeat domain 26)
- TMEM45B (transmembrane protein 45B)
- MLKL (mixed lineage kinase domain like pseudokinase)
- LRBA (LPS responsive beige-like anchor protein)
- SYAP1 (synapse associated protein 1)
- STK24 (serine/threonine kinase 24)
- ATP13A3 (ATPase 13A3)
- FBXL5 (F-box and leucine rich repeat protein 5)
- EFNA5 (ephrin A5)
- HNRNPA1 (heterogeneous nuclear ribonucleoprotein A1)
- SIPA1L2 (signal induced proliferation associated 1 like 2)
- YWHAZ (tyrosine 3-monooxygenase/tryptophan 5-monooxygenase activation protein zeta)
- SCEL (sciellin)
- ANKRD11 (ankyrin repeat domain 11)
- RPL4 (ribosomal protein L4)
- RALGAPA2 (Ral GTPase activating protein catalytic subunit alpha 2)
- TBC1D8 (TBC1 domain family member 8)
- TNIP1 (TNFAIP3 interacting protein 1)
- THSD4 (thrombospondin type 1 domain containing 4)
- XDH (xanthine dehydrogenase)
- MSN (moesin)
- P4HB (prolyl 4-hydroxylase subunit beta)
- TOP1 (DNA topoisomerase I)
- BCAR3 (BCAR3 adaptor protein, NSP family member)
- METTL9 (methyltransferase 9, His-X-His N1(pi)-histidine)
- EEF2 (eukaryotic translation elongation factor 2)
- MYL6 (myosin light chain 6)
- ZNF292 (zinc finger protein 292)
- IRS2 (insulin receptor substrate 2)
- SLC26A2 (solute carrier family 26 member 2)

Decreased expression (100):
- ERO1A (endoplasmic reticulum oxidoreductase 1 alpha)
- GAPDH (glyceraldehyde-3-phosphate dehydrogenase)
- TMSB10 (thymosin beta 10)
- TPT1 (tumor protein, translationally-controlled 1)
- LRP1B (LDL receptor related protein 1B)
- HERC4 (HECT and RLD domain containing E3 ubiquitin protein ligase 4)
- FTL (ferritin light chain)
- PTMA (prothymosin alpha)
- ARIH1 (ariadne RBR E3 ubiquitin protein ligase 1)
- H1-0 (H1.0 linker histone)
- PTGS2 (prostaglandin-endoperoxide synthase 2)
- TXNRD1 (thioredoxin reductase 1)
- RPS24 (ribosomal protein S24)
- INTS6 (integrator complex subunit 6)
- NDRG1 (N-myc downstream regulated 1)
- VOPP1 (VOPP1 WW domain binding protein)
- RPL35A (ribosomal protein L35a)
- EGFR (epidermal growth factor receptor)
- ASPH (aspartate beta-hydroxylase)
- IGFBP3 (insulin like growth factor binding protein 3)
- EGR1 (early growth response 1)
- IER3 (immediate early response 3)
- PTPRM (protein tyrosine phosphatase receptor type M)
- S100A10 (S100 calcium binding protein A10)
- MYO1E (myosin IE)
- DSCAM (DS cell adhesion molecule)
- CEACAM6 (CEA cell adhesion molecule 6)
- MAP7 (microtubule associated protein 7)
- LOC112694756 (uncharaterized LOC112694756)
- ANKRD10 (ankyrin repeat domain 10)
- RPL34 (ribosomal protein L34)
- CEACAM5 (CEA cell adhesion molecule 5)
- SOD2 (superoxide dismutase 2)
- RICTOR (RPTOR independent companion of MTOR complex 2)
- ANKRD12 (ankyrin repeat domain 12)
- PDE8A (phosphodiesterase 8A)
- HOMER1 (homer scaffold protein 1)
- AGAP1 (ArfGAP with GTPase domain, ankyrin repeat and PH domain 1)
- RPLP1 (ribosomal protein lateral stalk subunit P1)
- PDLIM5 (PDZ and LIM domain 5)
- SCD (stearoyl-CoA desaturase)
- ZSWIM6 (zinc finger SWIM-type containing 6)
- FNDC3B (fibronectin type III domain containing 3B)
- RPS25 (ribosomal protein S25)
- NABP1 (nucleic acid binding protein 1)
- AKR1C1 (aldo-keto reductase family 1 member C1)
- ATP1B1 (ATPase Na+/K+ transporting subunit beta 1)
- GM2A (ganglioside GM2 activator)
- BTG1 (BTG anti-proliferation factor 1)
- RPS8 (ribosomal protein S8)
- STC1 (stanniocalcin 1)
- KIAA1217 (KIAA1217)
- IGFBP5 (insulin like growth factor binding protein 5)
- TRAF3 (TNF receptor associated factor 3)
- PATJ (PATJ crumbs cell polarity complex component)
- RPL31 (ribosomal protein L31)
- RNF213 (ring finger protein 213)
- SLC38A1 (solute carrier family 38 member 1)
- RPLP0 (ribosomal protein lateral stalk subunit P0)
- ABTB2 (ankyrin repeat and BTB domain containing 2)
- LAMC2 (laminin subunit gamma 2)
- KCNMA1 (potassium calcium-activated channel subfamily M alpha 1)
- GNPDA1 (glucosamine-6-phosphate deaminase 1)
- RPS6 (ribosomal protein S6)
- B2M (beta-2-microglobulin)
- NHS (NHS actin remodeling regulator)
- GNAS (GNAS complex locus)
- NCOA7 (nuclear receptor coactivator 7)
- ABLIM1 (actin binding LIM protein 1)
- CXCL8 (C-X-C motif chemokine ligand 8)
- WSB1 (WD repeat and SOCS box containing 1)
- HMGA1 (high mobility group AT-hook 1)
- GPC6 (glypican 6)
- HLA-B (major histocompatibility complex, class I, B)
- LIMCH1 (LIM and calponin homology domains 1)
- DENND4A (DENN domain containing 4A)
- NR4A2 (nuclear receptor subfamily 4 group A member 2)
- CCND1 (cyclin D1)
- TNS3 (tensin 3)
- RAB27B (RAB27B, member RAS oncogene family)
- NR4A1 (nuclear receptor subfamily 4 group A member 1)
- NSUN6 (NOP2/Sun RNA methyltransferase 6)
- UVRAG (UV radiation resistance associated)
- JAK1 (Janus kinase 1)
- SLC12A2 (solute carrier family 12 member 2)
- TBC1D22A (TBC1 domain family member 22A)
- CST3 (cystatin C)
- LPP (LIM domain containing preferred translocation partner in lipoma)
- RPL19 (ribosomal protein L19)
- CATSPERB (catsper channel auxiliary subunit beta)
- RPL12 (ribosomal protein L12)
- RPS27A (ribosomal protein S27a)
- RPL37A (ribosomal protein L37a)
- NDUFV2 (NADH:ubiquinone oxidoreductase core subunit V2)
- SEMA3C (semaphorin 3C)
- SP100 (SP100 nuclear body protein)
- RBPJ (recombination signal binding protein for immunoglobulin kappa J region)
- PPFIA1 (PPFI scaffold protein A1)
- RAB7A (RAB7A, member RAS oncogene family)
- RPL8 (ribosomal protein L8)

Set: Mifepristone_NCI-H1573
Mifepristone perturbation in NCI-H1573 cell line (Tahoe Therapeutics)
